Gene set: CPC013 A549 24H-s1011-10.0
Species: Homo sapiens
Database: Enrichr library LINCS L1000 Chem Pert
Set type: genes differentially expressed after treatment with a drug or compound
Resource: https://clue.io/

Up-regulated or higher (88):
- FSHB (follicle stimulating hormone subunit beta)
- CCHCR1 (coiled-coil alpha-helical rod protein 1)
- CACNA1D (calcium voltage-gated channel subunit alpha1 D)
- DNAJC9 (DnaJ heat shock protein family (Hsp40) member C9)
- ARHGAP12 (Rho GTPase activating protein 12)
- GZMH (granzyme H)
- FLNA (filamin A)
- PTK2B (protein tyrosine kinase 2 beta)
- DSTNP2 (DSTN pseudogene 2)
- RAB11FIP2 (RAB11 family interacting protein 2)
- FRS2 (fibroblast growth factor receptor substrate 2)
- CENPC (centromere protein C)
- SNCA (synuclein alpha)
- SLC25A46 (solute carrier family 25 member 46)
- PPIA (peptidylprolyl isomerase A)
- CHRDL1 (chordin like 1)
- CBLL1 (Cbl proto-oncogene like 1)
- KIAA0753 (KIAA0753)
- WWOX (WW domain containing oxidoreductase)
- FBXO24 (F-box protein 24)
- LOXL1 (lysyl oxidase like 1)
- HUS1 (HUS1 checkpoint clamp component)
- VCAM1 (vascular cell adhesion molecule 1)
- CYP2E1 (cytochrome P450 family 2 subfamily E member 1)
- ADGRE5 (adhesion G protein-coupled receptor E5)
- TRIM13 (tripartite motif containing 13)
- FAM184A (family with sequence similarity 184 member A)
- ANP32E (acidic nuclear phosphoprotein 32 family member E)
- PPIG (peptidylprolyl isomerase G)
- AP3S2 (adaptor related protein complex 3 subunit sigma 2)
- CACYBP (calcyclin binding protein)
- ALOX5AP (arachidonate 5-lipoxygenase activating protein)
- PEX5L (peroxisomal biogenesis factor 5 like)
- HEMK1 (HemK methyltransferase 1, mitochondrial release factors N(5)-glutamine)
- ASB4 (ankyrin repeat and SOCS box containing 4)
- JPT2 (Jupiter microtubule associated homolog 2)
- HERC5 (HECT and RLD domain containing E3 ubiquitin protein ligase 5)
- GHR (growth hormone receptor)
- DTL (denticleless E3 ubiquitin protein ligase adapter)
- CBFA2T2 (CBFA2/RUNX1 partner transcriptional co-repressor 2)
- CGREF1 (cell growth regulator with EF-hand domain 1)
- APEH (acylaminoacyl-peptide hydrolase)
- NAXD (NAD(P)HX dehydratase)
- CRIPT (CXXC repeat containing interactor of PDZ3 domain)
- GUCY1B2 (guanylate cyclase 1 soluble subunit beta 2 (pseudogene))
- CCR3 (C-C motif chemokine receptor 3)
- KLF3-AS1 (KLF3 antisense RNA 1)
- NOTCH1 (notch receptor 1)
- AMOT (angiomotin)
- CASP6 (caspase 6)
- FZD9 (frizzled class receptor 9)
- FSHR (follicle stimulating hormone receptor)
- DPM2 (dolichyl-phosphate mannosyltransferase subunit 2, regulatory)
- DBI (diazepam binding inhibitor, acyl-CoA binding protein)
- CLASP2 (cytoplasmic linker associated protein 2)
- STK10 (serine/threonine kinase 10)
- GCM2 (GCM transcription factor 2)
- ABI2 (abl interactor 2)
- CGGBP1 (CGG triplet repeat binding protein 1)
- GUCY1B1 (guanylate cyclase 1 soluble subunit beta 1)
- ANKRD12 (ankyrin repeat domain 12)
- EDEM2 (ER degradation enhancing alpha-mannosidase like protein 2)
- ATP5PF (ATP synthase peripheral stalk subunit F6)
- CNOT6 (CCR4-NOT transcription complex subunit 6)
- SCCPDH (saccharopine dehydrogenase (putative))
- SUGCT (succinyl-CoA:glutarate-CoA transferase)
- DDX4 (DEAD-box helicase 4)
- DLGAP4 (DLG associated protein 4)
- RIT1 (Ras like without CAAX 1)
- EAF2 (ELL associated factor 2)
- CDK4 (cyclin dependent kinase 4)
- ATN1 (atrophin 1)
- ISYNA1 (inositol-3-phosphate synthase 1)
- CAPRIN1 (cell cycle associated protein 1)
- ABI3BP (ABI family member 3 binding protein)
- ERAP1 (endoplasmic reticulum aminopeptidase 1)
- ZWILCH (zwilch kinetochore protein)
- ELP4 (elongator acetyltransferase complex subunit 4)
- DENR (density regulated re-initiation and release factor)
- MELK (maternal embryonic leucine zipper kinase)
- CASKIN2 (CASK interacting protein 2)
- PCNX4 (pecanex 4)
- GNB5 (G protein subunit beta 5)
- ALDH4A1 (aldehyde dehydrogenase 4 family member A1)
- HSD17B6 (hydroxysteroid 17-beta dehydrogenase 6)
- CLN3 (CLN3 lysosomal/endosomal transmembrane protein, battenin)
- TCL6 (T cell leukemia/lymphoma 6)
- FGA (fibrinogen alpha chain)

Down-regulated or lower (58):
- ACSF2 (acyl-CoA synthetase family member 2)
- ADAM3A (ADAM metallopeptidase domain 3A (pseudogene))
- ADAM5 (ADAM metallopeptidase domain 5 (pseudogene))
- ADCK2 (aarF domain containing kinase 2)
- AKT1 (AKT serine/threonine kinase 1)
- ANKRD2 (ankyrin repeat domain 2)
- ASPH (aspartate beta-hydroxylase)
- ATF4 (activating transcription factor 4)
- ATP2A3 (ATPase sarcoplasmic/endoplasmic reticulum Ca2+ transporting 3)
- ATP5MJ (ATP synthase membrane subunit j)
- ATP6V1D (ATPase H+ transporting V1 subunit D)
- ATP8B2 (ATPase phospholipid transporting 8B2)
- ATXN2L (ataxin 2 like)
- BCLAF1 (BCL2 associated transcription factor 1)
- BTD (biotinidase)
- CACNA1I (calcium voltage-gated channel subunit alpha1 I)
- CAMSAP1 (calmodulin regulated spectrin associated protein 1)
- CBS (cystathionine beta-synthase)
- CCNB1 (cyclin B1)
- CDC16 (cell division cycle 16)
- CDKN2D (cyclin dependent kinase inhibitor 2D)
- CENPS (centromere protein S)
- CHD7 (chromodomain helicase DNA binding protein 7)
- CHRNA4 (cholinergic receptor nicotinic alpha 4 subunit)
- CLSTN1 (calsyntenin 1)
- COPZ1 (coat protein complex I subunit zeta 1)
- CYP51A1 (cytochrome P450 family 51 subfamily A member 1)
- DYNLL1 (dynein light chain LC8-type 1)
- EIF4EBP1 (eukaryotic translation initiation factor 4E binding protein 1)
- FAM149B1 (family with sequence similarity 149 member B1)
- FMO2 (flavin containing dimethylaniline monoxygenase 2)
- GFI1B (growth factor independent 1B transcriptional repressor)
- GP1BA (glycoprotein Ib platelet subunit alpha)
- GRAMD4 (GRAM domain containing 4)
- H2BC8 (H2B clustered histone 8)
- HEATR1 (HEAT repeat containing 1)
- HSPG2 (heparan sulfate proteoglycan 2)
- IL13RA1 (interleukin 13 receptor subunit alpha 1)
- KCNA6 (potassium voltage-gated channel subfamily A member 6)
- L1CAM (L1 cell adhesion molecule)
- LAMB4 (laminin subunit beta 4)
- LRRC15 (leucine rich repeat containing 15)
- MTCL1 (microtubule crosslinking factor 1)
- NFIB (nuclear factor I B)
- NOP14-AS1 (NOP14 antisense RNA 1)
- NPHS1 (NPHS1 adhesion molecule, nephrin)
- OXCT1 (3-oxoacid CoA-transferase 1)
- PGRMC1 (progesterone receptor membrane component 1)
- PMS2P3 (PMS1 homolog 2, mismatch repair system component pseudogene 3)
- PPP2R5D (protein phosphatase 2 regulatory subunit B'delta)
- PSORS1C2 (psoriasis susceptibility 1 candidate 2)
- RASA1 (RAS p21 protein activator 1)
- RETREG2 (reticulophagy regulator family member 2)
- SNHG20 (small nucleolar RNA host gene 20)
- STAT5B (signal transducer and activator of transcription 5B)
- SUB1 (SUB1 regulator of transcription)
- TAFAZZIN (tafazzin, phospholipid-lysophospholipid transacylase)
- UBE3C (ubiquitin protein ligase E3C)
